# GSE242290 1 V 7 GLUTATHIONE HUMAN

Organism: Homo sapiens
Source: Enrichr library RummaGEO DrugPerturbations 2025
Set type: genes differentially expressed after treatment with a drug or compound
Resource: https://rummageo.com/

Up-regulated or higher (239):
ABHD10 ABL1 ACTN2 ALLC AMER2 ANGPTL2 ANKRD34A ANKRD44 APLP1 APOBEC3C ARHGEF28 ARL5B ARSL ASPNAT ATL2 ATOSB ATP2B4 BCL11B BCL9L BMP7 C1GALT1C1 C1QL4 CABYR CACNG6 CACNG7
CADM1 CCDC167 CCDC181 CCNG1 CD99 CDIN1 CDKN2C CENPV CHIC2 CHMP4C CHN1 CHST1 CLSTN1 COL5A2 COL5A3 COL9A1 COL9A2 CRACR2B CRYGD CSRNP3 CSRP2 CYP51A1 DAAM1 DCAF12L2 DCHS1
DIABLO DMRTA2 DNAJC6 DYNC2H1 ECHDC2 EID1 EIF4E ELOVL1 ELOVL6 ENDOG F2RL2 FKBP14 FOXD3 FOXG1 FOXI3 FREM2 FSCN1 FYCO1 FZD1 FZD10 GADL1 GALNT11 GAP43 GATA3 GATM
GCNT4 GFM1 GFPT2 GLP1R GNAS GPCPD1 GRIA3 GRK5 GSTM2 GSTM3 HECTD2 HMGCR HMGCS1 HMSD HSD17B14 IDI1 IFIT5 IL1RAP ISLR2 KCNG1 KCNG3 KCTD11 KIF15 KIRREL2 KLHL21
LGALSL LGR4 LHX5 LIMA1 LMBR1 LMO7 LNX1 LPIN3 LRRC40 LRRC4B MAGEA3 MAGED2 MAGEH1 MAP2K6 MAPK4 MARS2 MEIS3 MEST MFSD1 MPP2 MRPL30 MSL3B MSRB3 MYDGF NAP1L2
NCBP2 NEUROG2 NEXMIF NINL NKX6-1 NME3 NOL4 NPHS1 NR2F1 NRIP1 NRXN3 NTN3 NUDT19 PARP11 PBX2 PCDHAC2 PCDHB3 PCDHB5 PDGFRA PDHA1 PGM5 PGR PHTF2 PITX2 PLAAT5
PLS1 PLXNC1 PNRC2 PON2 PPP1R3B PPT2 PRDM6 PRDX5 PRKAG2 PTER PXMP2 QPCT RAB29 RAB8B RASL11B RCN3 REEP2 RELN RMDN2 RNASE7 RPS6KC1 RPS7 RTN4RL1 SC5D SCN9A
SCUBE2 SELENOM SELENOS SEMA3C SEMA4A SERTAD4 SHC1 SHC2 SLC18A3 SLC19A3 SLC22A25 SLC25A23 SLC35D2 SLC39A8 SLC44A5 SLC4A2 SLC7A10 SLC9A5 SMARCA2 SNX19 SOAT2 SOX5 SPCS2 SPDL1 SPOCK1
SRCIN1 SRPX2 STAP2 STARD4 STRA6 STXBP2 SUGCT SURF4 TAFA5 TAL1 TBCA TLX1 TLX3 TMEM200B TMEM255A TMEM263 TMEM35A TMEM47 TMEM52 TMUB1 TMX3 TNFRSF10D TRIML2 TSC22D1 TTC9
TUBD1 TXNDC9 VCAN VEGFB VIT VPS37B WASL WNT5A WWOX YWHAZ ZCCHC12 ZFAND5 ZYG11A ZYG11B

Down-regulated or lower (267):
GABRD ANKRD30B TRIM38 RCC2 NFIL3 PROX1 CFAP68 ZNF860 SLC43A3 KIT ABTB3 DOC2B MMP28 BEST1 ENPP4 ACTG2 CASP6 TXNIP PLEKHA5 NSG1 RHNO1 APELA NTN1 NPW PYGL
GPD2 EHD2 LGALS8 PLPP4 SOX21 PDE4A RIPK4 GCNT2 RIMS4 CNTN1 ANGPT1 IFT46 KHDC1 CYYR1 B4GALNT3 HAPLN4 LRRTM1 KLF2 ATXN1 FRMD4B QSOX1 STX18 TEX15 RUNDC3B JMY
MAP3K5 PIGU ADCY1 SRGAP2B SERINC5 IRAK3 ABCB4 ADGRB1 RAX GABRA5 CDKAL1 JPH3 MYOM1 SLC47A1 GUCY2D KCNC1 STEAP1B FGF12 PIK3AP1 CHRM3 ZSCAN18 ATP8B2 ALX4 EMB FBXL20
CBLN2 CTDSP2 TAFA4 ELL2 MSL2 ARHGAP4 BTNL9 KMT5A AUTS2 TNFRSF21 TUBA4B SAXO5 SLITRK3 ATP8A2 ARHGAP44 RPS20 ZNF217 HOXC10 RDH10 ITPR1 MECOM ACSS3 STAC TSHZ3 COL4A4
EPB41L4B ARK2C LIPH RUNX1T1 ZFP92 CALHM6 TCF12 SIK3 PLPPR4 PDE10A TFR2 DMRT2 FBXW4 INPP5B ISG15 SH3KBP1 AVPR2 EPHB6 TFPI2 MAX ST8SIA5 CERS1 TRPC4 ZNF841 EPHA6
MPP2 NLE1 SPOCK3 ARRDC4 CACNB4 TRIM25 CARD10 PRNP AP1S1 VSNL1 BRINP3 MMP12 YBX3 LIFR MYBL2 SNRPD2 BUB1B-PAK6 SOAT1 HOXC9 GALNT14 CNTFR CATSPERZ JPH1 PCLO PDE6B
HCK ARHGAP6 EXO1 IL22RA1 TNFRSF11A NEIL2 LTBR MGAT5B CAMK1D INSR NEDD4L SYPL2 IFITM2 YIPF4 PPIP5K1 DNTT PPARG ZNF329 TCEAL8 MATK PRICKLE1 TANC1 SNTB1 ARID5B PNMA2
FMNL1 SLC43A1 MYO10 ABTB2 HAND2 ABLIM1 LRRC34 FMNL2 MANEAL MGAT4C ARL5C ANKLE1 PRRG4 PYCARD ADAMTS9 AK3 ADPRH CD19 FBXO25 KY MCUB EZHIP GRIA2 CNNM1 SOS1
ADAMTS2 CAMK2N1 CNTNAP2 SFMBT2 CHRNA3 ZNF385D TMEFF2 GNG11 OSBPL10 TCEAL9 KCNH8 ATP2A2 CROT LPL RNF180 HLA-A NEB TWIST2 CD55 CNTNAP3 MX2 NALF1 NLRC5 PSMB8 LAMA4
SLIT2 PITPNA CRYM MYB SEMA3D ENPP5 MGARP CLDN1 UTRN STK36 SYN3 ZNF804A SPTB CCKBR LAYN DENND1A GABRR3 FAM124B SNTG2 CHST3 HPSE MYO5C TOGARAM1 ACTA2 C2orf72
GTSF1 TMEM200A OSBPL7 EHD3 ZNF417 TLL1 TRAT1 CDK6 RTL8B LIN7A TTC17 GIPC3 GPR37 PPP1R3G MELK SETMAR ERICH5

Study: GSE242290
